Organism: Homo sapiens
Source: Harmonizome dataset Tahoe Therapeutics Tahoe 100M Perturbation Atlas
Set type: drug perturbation
Association: gene-drug perturbation associations by differential expression of gene following drug perturbation
Measurement: gene expression by RNA-seq

Increased expression (100):
- MT2A (metallothionein 2A)
- B2M (beta-2-microglobulin)
- RPS8 (ribosomal protein S8)
- HSP90AB1 (heat shock protein 90 alpha family class B member 1)
- RPS13 (ribosomal protein S13)
- ENO1 (enolase 1)
- INTS6 (integrator complex subunit 6)
- RPS3 (ribosomal protein S3)
- RPL37 (ribosomal protein L37)
- RPS6 (ribosomal protein S6)
- NFATC2 (nuclear factor of activated T cells 2)
- UBC (ubiquitin C)
- SQSTM1 (sequestosome 1)
- RPLP2 (ribosomal protein lateral stalk subunit P2)
- LMO7 (LIM domain 7)
- HSP90B1 (heat shock protein 90 beta family member 1)
- APLP2 (amyloid beta precursor like protein 2)
- GAPDH (glyceraldehyde-3-phosphate dehydrogenase)
- RPS12 (ribosomal protein S12)
- MT1E (metallothionein 1E)
- CD44 (CD44 molecule (IN blood group))
- MYOF (myoferlin)
- RPL23 (ribosomal protein L23)
- TPT1 (tumor protein, translationally-controlled 1)
- RPL37A (ribosomal protein L37a)
- RPLP1 (ribosomal protein lateral stalk subunit P1)
- FTH1 (ferritin heavy chain 1)
- RPL31 (ribosomal protein L31)
- FTL (ferritin light chain)
- EXT1 (exostosin glycosyltransferase 1)
- RAI14 (retinoic acid induced 14)
- PPP1R15A (protein phosphatase 1 regulatory subunit 15A)
- RPS27 (ribosomal protein S27)
- EEF1A1 (eukaryotic translation elongation factor 1 alpha 1)
- RPS25 (ribosomal protein S25)
- RPS29 (ribosomal protein S29)
- RPS19 (ribosomal protein S19)
- NAV2 (neuron navigator 2)
- HIVEP2 (HIVEP zinc finger 2)
- RPL5 (ribosomal protein L5)
- DSCAM (DS cell adhesion molecule)
- RPL12 (ribosomal protein L12)
- KTN1 (kinectin 1)
- RACK1 (receptor for activated C kinase 1)
- MBNL2 (muscleblind like splicing regulator 2)
- RPS11 (ribosomal protein S11)
- RPL8 (ribosomal protein L8)
- MTSS1 (MTSS I-BAR domain containing 1)
- ANXA1 (annexin A1)
- VEGFA (vascular endothelial growth factor A)
- RPS17 (ribosomal protein S17)
- NAP1L1 (nucleosome assembly protein 1 like 1)
- PCDH1 (protocadherin 1)
- RPL3 (ribosomal protein L3)
- SRRM2 (serine/arginine repetitive matrix 2)
- GBE1 (1,4-alpha-glucan branching enzyme 1)
- RPL11 (ribosomal protein L11)
- HSPA5 (heat shock protein family A (Hsp70) member 5)
- LDHA (lactate dehydrogenase A)
- HLA-B (major histocompatibility complex, class I, B)
- RPS23 (ribosomal protein S23)
- EIF2S2 (eukaryotic translation initiation factor 2 subunit beta)
- STC1 (stanniocalcin 1)
- FNDC3B (fibronectin type III domain containing 3B)
- DOK5 (docking protein 5)
- PTMA (prothymosin alpha)
- CANX (calnexin)
- HERC4 (HECT and RLD domain containing E3 ubiquitin protein ligase 4)
- N4BP2L2 (NEDD4 binding protein 2 like 2)
- RPL35 (ribosomal protein L35)
- ZSWIM6 (zinc finger SWIM-type containing 6)
- HSP90AA1 (heat shock protein 90 alpha family class A member 1)
- POTEF (POTE ankyrin domain family member F)
- RPL7A (ribosomal protein L7a)
- TPM3 (tropomyosin 3)
- TTC3 (tetratricopeptide repeat domain 3)
- TGM2 (transglutaminase 2)
- RPS27A (ribosomal protein S27a)
- NFKBIA (NFKB inhibitor alpha)
- CALR (calreticulin)
- RPL36 (ribosomal protein L36)
- RPS2 (ribosomal protein S2)
- RPL26 (ribosomal protein L26)
- RPL13A (ribosomal protein L13a)
- RPL28 (ribosomal protein L28)
- RPL19 (ribosomal protein L19)
- ABTB2 (ankyrin repeat and BTB domain containing 2)
- RPL17-C18orf32 (RPL17-C18orf32 readthrough)
- HSPA8 (heat shock protein family A (Hsp70) member 8)
- NPM1 (nucleophosmin 1)
- PEAK1 (pseudopodium enriched atypical kinase 1)
- ARRDC3 (arrestin domain containing 3)
- EEF2 (eukaryotic translation elongation factor 2)
- IFITM3 (interferon induced transmembrane protein 3)
- AKAP13 (A-kinase anchoring protein 13)
- SQLE (squalene epoxidase)
- EIF4A2 (eukaryotic translation initiation factor 4A2)
- ANGPTL4 (angiopoietin like 4)
- FNIP1 (folliculin interacting protein 1)
- PABPC1 (poly(A) binding protein cytoplasmic 1)

Decreased expression (100):
CD55, FLNB, TIMP3, IL1RAPL1, DPYD, PHLDB2, NDRG1, SULF1, ITGA6, NAMPT, BCL2L1, HSD17B2, DDX60L, FOXO1, IGF2, GPRC5A, PODXL, DOCK5, NEK7, MECOM, ITGBL1, OSMR, LMNA, ADAMTS6, RIN2,
GNAS, AHNAK, FOXP1, EMP1, PRELID2, PALLD, ITGA3, HSPG2, SAMD9, MYO10, ANXA2, ACTN4, RBM39, ANLN, NRG1, FN1, MARCHF6, F3, ARHGAP29, C4BPB, BLCAP, CAVIN1, SMYD3, CEMIP, TNFRSF10D,
CDH11, BMAL2, TNS4, EPB41L1, ARL6IP1, ANKRD33B, PTPN13, PARP4, ITGB1, SLC6A6, ZEB1, LUZP1, PDLIM5, THBD, CD59, LDLR, NDE1, FUT8, ARPC2, IFI16, TOP2A, COL17A1, DSG2, PLAT, ITGB4,
EHF, ITSN1, NF1, OSBPL3, ADAMTS16, HP1BP3, ETS1, EPHA2, METTL15, S100A4, KRT6A, ADAMTS1, ANXA11, SLC45A4, ID1, RICTOR, SEMA4B, CAPRIN2, CDK6, NDFIP1, ZNFX1, DAAM1, TXNRD1, XPR1, ARF1

Gene set: Brivudine_Hs 766T
Brivudine perturbation in Hs 766T cell line (Tahoe Therapeutics)
